Organism: Homo sapiens
Source: Enrichr library LINCS L1000 Chem Pert Consensus Sigs
Set type: genes differentially expressed after treatment with a drug or compound
Resource: https://maayanlab.cloud/sigcom-lincs/#/Download

Up-regulated or higher (246):
SLC44A4, ITGAM, PCP4, SLC1A3, KAT6A, FGR, IFRD2, LPIN2, ISCA1, AQP9, CD83, CEACAM8, CYBB, PDE8B, PLA2G7, CA2, HOXB13, SULF1, FCN1, ASNS, TCAF1, NPIPB3, FEZ1, CTSK, NR4A2,
SFPQ, LYZ, CHAC1, DYRK1A, RANBP1, GZMK, NMU, LUM, COMP, AUTS2, GATA6, TYROBP, KRT18, HLA-DQA1, ALDOC, PTP4A2, SCRG1, S100A10, ATP9A, NUPR1, ALDH5A1, DIAPH1, WT1, ARRB2, GZMA,
CYP27A1, NLRP2, GNAS, CD99, PCDH9, PLAUR, ANKRD10, ADAM22, CPA3, RAB8A, KDM5D, CHIT1, C5AR1, FASTKD5, WTAP, EIF1AY, DAZAP2, FAP, IRS2, QPCT, PAFAH1B1, TPD52L1, NEUROD1, RAB5C, CTSB,
ENDOD1, TPM4, NKX3-1, CST1, PRKCA, CST3, SOX9, CCR1, ODAM, WNT2, GABARAPL1, TPSAB1, CD52, PDE4D, ALDH1A3, COL5A2, RAP1GAP, CEMIP, SLC16A1, PRF1, SLC7A5, GPNMB, GAS1, PMEPA1, RBM38,
MGST3, DYNC1I1, MPPED2, YWHAH, EIF5A, GNLY, SERINC5, USP7, SSX2IP, MNDA, PSAP, STK10, CKB, RAD23B, ATP6V0E2, CEACAM5, ATP6V1B2, IL10RA, HMGCR, ERP29, DLST, RFC5, ITGBL1, DACT1, INHBA,
RPS4Y1, MMP9, KDM7A, MARCKSL1, CAPN2, TUBB, SOD2, MAGOH, LSM5, SH3BGRL3, RPL10, DDX3Y, FCER1G, SLC6A8, GZMB, IGSF6, PLEKHB1, LRRC15, COPZ1, CEACAM6, CUX1, UGT8, ACTB, SELENBP1, INSIG1,
GANAB, GALNT12, CTSZ, ZNF365, S100P, PDIA3, VCAN, PPM1H, MBOAT2, CTSS, MMP7, THBS2, PRDX2, COL11A1, FMOD, IDI1, RASGRP1, DYRK2, G0S2, HNRNPH1, COL10A1, JUNB, ACAT2, CARMIL1, TARP,
AEBP1, MARCO, PLBD1, GRN, GCLC, PIN1, APLP2, LMO4, ZNF532, GSAP, CDC42SE1, ACLY, ENO2, PRKCB, NME4, IGFBP2, SRSF1, ACP2, NUDT4, TGFBI, LGR5, RBM8A, CDC42, ENC1, FYB1,
ANP32A, ANXA1, R3HDM4, LEFTY1, PDAP1, SV2B, SLC2A3, TSPAN13, NLGN4X, HIRA, SH3GL2, CSAD, SORD, LMNB1, SFRP4, KCNN2, LEF1, DNM3, ARL2BP, TAL1, FXYD3, TCN1, SERPINF1, CAPZB, HSD11B1,
ANXA3, HNRNPA0, ODC1, GPC4, S100A6, XYLT1, TCEAL2, AGR2, HBD, UNC13B, KRT19, DNAJC7, PIK3R1, RELB, CHI3L1, GLUL, MDK, SRC, FAM169A, ACTR2, LMCD1

Down-regulated or lower (246):
AKR1B10, TNFRSF17, SLC25A46, DFFA, DLK1, ACTA2, ACADM, ENTPD1, S100A2, PSMD10, RHCG, APBB2, GNG12, IFI44L, GEM, GCLM, PALMD, STC1, ITM2A, SLPI, P4HTM, HPGD, PODXL, ENOPH1, PPL,
TXNDC9, COL4A1, IVL, ACSL4, CXCL12, CPNE1, CAV1, ACKR3, AREG, PAPSS2, AKR1C1, SPRR2B, COLEC11, ARMCX6, KRT1, ALDOB, FABP5, ENPEP, PCSK1N, KCNJ15, HOPX, PFN2, BBOX1, ICAM2, COL15A1,
SPRR1A, TIMM9, KLK8, JCHAIN, DNAJB6, COX15, FHL2, IGFBP4, CDKN1A, TFPI, TSPAN12, ZMAT3, APOLD1, DST, HIP1R, DDB2, EHD2, ANPEP, PSCA, EMCN, PLCG2, KYNU, PERP, TPBG, TMT1A,
OXTR, MET, MATN2, SRPX, PBX3, FMO1, TPPP3, HMGCS2, CXCL14, SPATS2L, SERPINB4, ASCL1, KRT23, THBD, LY96, FZD6, JAG2, MYOF, ABCG1, HEBP1, MRTFB, SPINK2, GRAMD1C, MMS19, SAR1B,
AGRN, OLFML2A, S100A7, EMC2, BST2, EAF2, SDC1, TNFSF10, MT1HL1, PLPP3, PROM1, CDH5, IFIT1, MALL, FZD10, PLSCR4, SERPINB3, ARHGDIB, F2RL1, EDNRB, RBPMS, IER5, EGFR, TIMM17B, COL3A1,
TM4SF1, RMDN1, DHRS2, ADIRF, STN1, CRNN, VWF, PTX3, CAVIN2, MT1E, LRRC17, PTEN, POU2AF1, AKR1C2, SEC14L1, AKR7A2, CAV2, ZNF185, CAPN6, PMEL, PI3, RND3, ABCD3, ARMCX3, RAB11FIP1,
MPZL2, TRIM8, SWAP70, CLIC3, RBM47, CYB5R1, PLAT, DENND2D, LHFPL6, OXA1L, PLIN3, DNASE1L3, KLK7, ISG15, C3, SASH1, TMEM176A, AKR1C3, SPINK5, SFRP1, TRIM22, PLK2, CRCT1, MGLL, NT5E,
TGFA, ADGRL4, TMEM131, CCDC90B, SGCE, DCPH1, CCL21, EPS8L2, PEG10, TYRP1, CALML3, ARMCX2, HSPB8, ARHGAP29, GPX3, SPARCL1, MT1H, MAL, PWP1, JAM2, SPRY1, KLK6, COL18A1, TOMM34, PEG3,
HAL, WWTR1, CLEC3B, HTATIP2, IFIT3, LYPD3, SRGN, HSPA4L, NPEPL1, ERG, RGS5, ACSF2, ADGRF5, KCNN3, INHBB, RRAS2, MAST4, NPY1R, CXCL13, LMO2, PPARG, FCGBP, SLURP1, MZB1, CA12,
SMC1A, KRT17, CD93, GPR143, PDE2A, AHR, CFH, PLIN2, UPK1B, PDGFD, CRIM1, EBI3, FAM107A, OSBPL9, ELK3, SPRR1B, CYP26B1, CLEC2B, CLU, IFI44, AMDHD2

Gene list: MS-023
